Organism: Homo sapiens
Source: Harmonizome dataset Tahoe Therapeutics Tahoe 100M Perturbation Atlas
Set type: drug perturbation
Association: gene-drug perturbation associations by differential expression of gene following drug perturbation
Measurement: gene expression by RNA-seq

Increased expression (100):
PABPC1, EEF2, ITGB1, NUP58, HSP90AB1, NDRG1, RPL3, HSP90B1, UBR5, SRRM2, NCKAP1, ZNF292, MCL1, PSME4, FNDC3B, MDM2, EEF1A1, RBPJ, RBM39, KTN1, ADAM9, CHD1, TRAM1, PRRC2C, WDR43,
KMT2E, UBA6, PCBP2, ERO1A, HSPA9, YTHDC1, PCM1, LPP, P4HA1, SRPK2, EGLN1, AKAP9, SET, TEAD1, TPM3, APLP2, TOR1AIP2, MYH9, NFAT5, RASA2, EIF4B, ADAM17, MACF1, MCTP1, STC1,
RBM33, FLNA, YAP1, RACK1, P4HB, COPA, SF3B1, CNOT1, GOLGA4, UGCG, SRRM1, CCNL1, POTEF, EPB41L2, TSC22D2, HNRNPA1, CALU, KDM6A, SEC16A, FXR1, PSMD14, ZFC3H1, HDLBP, PSMD2, CLIC4,
FAM91A1, UBR4, SAMD4A, TRA2A, WAC, PDIA6, BIRC6, PPFIBP1, UBXN7, MIER1, SRSF11, SEC24A, HYOU1, APP, MGAT5, ANXA5, KMT2C, ITCH, HNRNPC, ACBD3, C1orf52, YBX1, NAA35, PRRC2B, GARS1

Decreased expression (100):
- MT2A (metallothionein 2A)
- DLC1 (DLC1 Rho GTPase activating protein)
- SEMA3A (semaphorin 3A)
- RPS6 (ribosomal protein S6)
- ZNF438 (zinc finger protein 438)
- RPLP1 (ribosomal protein lateral stalk subunit P1)
- RPL35A (ribosomal protein L35a)
- GAPDH (glyceraldehyde-3-phosphate dehydrogenase)
- ACTG1 (actin gamma 1)
- RPL37A (ribosomal protein L37a)
- NAP1L1 (nucleosome assembly protein 1 like 1)
- ARHGAP22 (Rho GTPase activating protein 22)
- IFI16 (interferon gamma inducible protein 16)
- TPT1 (tumor protein, translationally-controlled 1)
- TMSB10 (thymosin beta 10)
- STAT1 (signal transducer and activator of transcription 1)
- PTMA (prothymosin alpha)
- LAMB3 (laminin subunit beta 3)
- HMGA2 (high mobility group AT-hook 2)
- RPLP2 (ribosomal protein lateral stalk subunit P2)
- FTL (ferritin light chain)
- RPL12 (ribosomal protein L12)
- RPS3 (ribosomal protein S3)
- SMURF2 (SMAD specific E3 ubiquitin protein ligase 2)
- RPL8 (ribosomal protein L8)
- HSPA5 (heat shock protein family A (Hsp70) member 5)
- C2CD2 (C2 calcium dependent domain containing 2)
- RPL34 (ribosomal protein L34)
- RPS24 (ribosomal protein S24)
- RSL1D1 (ribosomal L1 domain containing 1)
- RPS27A (ribosomal protein S27a)
- RPL13A (ribosomal protein L13a)
- RPL31 (ribosomal protein L31)
- NAV3 (neuron navigator 3)
- RPL35 (ribosomal protein L35)
- RPL26 (ribosomal protein L26)
- RPS29 (ribosomal protein S29)
- S100A2 (S100 calcium binding protein A2)
- SSR3 (signal sequence receptor subunit 3)
- RPL23 (ribosomal protein L23)
- RPL32 (ribosomal protein L32)
- FRMD4A (FERM domain containing 4A)
- CD63 (CD63 molecule)
- PGK1 (phosphoglycerate kinase 1)
- SCLT1 (sodium channel and clathrin linker 1)
- RPL7A (ribosomal protein L7a)
- PARP14 (poly(ADP-ribose) polymerase family member 14)
- ARL6IP1 (ARL6 interacting reticulophagy regulator 1)
- CMSS1 (cms1 ribosomal small subunit homolog)
- RPS13 (ribosomal protein S13)
- IMMP2L (inner mitochondrial membrane peptidase subunit 2)
- RPS16 (ribosomal protein S16)
- RPLP0 (ribosomal protein lateral stalk subunit P0)
- PSMB7 (proteasome 20S subunit beta 7)
- SP100 (SP100 nuclear body protein)
- RPL38 (ribosomal protein L38)
- RPS25 (ribosomal protein S25)
- SERPINE1 (serpin family E member 1)
- RPL9 (ribosomal protein L9)
- ANTXR2 (ANTXR cell adhesion molecule 2)
- RPL28 (ribosomal protein L28)
- YWHAZ (tyrosine 3-monooxygenase/tryptophan 5-monooxygenase activation protein zeta)
- ACSL4 (acyl-CoA synthetase long chain family member 4)
- IFITM2 (interferon induced transmembrane protein 2)
- PKM (pyruvate kinase M1/2)
- SBF2 (SET binding factor 2)
- RPL27A (ribosomal protein L27a)
- CLIP1 (CAP-Gly domain containing linker protein 1)
- RPL19 (ribosomal protein L19)
- FLNB (filamin B)
- AGO2 (argonaute RISC catalytic component 2)
- MT1X (metallothionein 1X)
- RPS21 (ribosomal protein S21)
- ANKHD1 (ankyrin repeat and KH domain containing 1)
- MYL12B (myosin light chain 12B)
- PFN1 (profilin 1)
- MYL12A (myosin light chain 12A)
- NAV2 (neuron navigator 2)
- SENP5 (SUMO specific peptidase 5)
- EIF4G3 (eukaryotic translation initiation factor 4 gamma 3)
- EFNB2 (ephrin B2)
- RPS23 (ribosomal protein S23)
- RPL36 (ribosomal protein L36)
- TUBB4B (tubulin beta 4B class IVb)
- RRBP1 (ribosome binding protein 1)
- HDAC9 (histone deacetylase 9)
- CUL1 (cullin 1)
- RSL24D1 (ribosomal L24 domain containing 1)
- SLC38A2 (solute carrier family 38 member 2)
- CAP1 (cyclase associated actin cytoskeleton regulatory protein 1)
- GPHN (gephyrin)
- PARP4 (poly(ADP-ribose) polymerase family member 4)
- RPS5 (ribosomal protein S5)
- RIGI (RNA sensor RIG-I)
- EIF1 (eukaryotic translation initiation factor 1)
- RPL11 (ribosomal protein L11)
- AHNAK (AHNAK nucleoprotein)
- ZC3H12B (zinc finger CCCH-type containing 12B)
- TM4SF1 (transmembrane 4 L six family member 1)
- ANKIB1 (ankyrin repeat and IBR domain containing 1)

Gene set: Levobupivacaine (hydrochloride)_RKO
Levobupivacaine (hydrochloride) perturbation in RKO cell line (Tahoe Therapeutics)
